Gene set: LJP008 HEPG2 24H-CGP-60474-3.33
Species: Homo sapiens
Database: Enrichr library LINCS L1000 Chem Pert
Set type: genes differentially expressed after treatment with a drug or compound
Resource: https://clue.io/

Up-regulated or higher (143):
COL3A1, GALC, CTSO, TIAM1, SSPN, LDOC1, FRY, GPM6A, STAT1, SLIT2, MDFIC, NTS, AMFR, PCP4, PTN, TMEM106B, SCPEP1, CADM1, PTGS1, ADD3, BBX, IFITM3, ITPR1, ECHDC2, MAN2B1,
RRAGD, TPP1, TNFSF10, WSB1, RASGRP1, ENPEP, SERPING1, KDM5A, KCNJ2, CFI, DES, RHOBTB3, SOD1, HLA-G, COLEC12, HSPB8, OLFM4, SHC1, IFITM2, P3H2, CDC42, SLC6A8, SCD5, TTC3, MT1E,
NUCB1, HLA-DPB1, ISYNA1, HLA-DQA1, COG5, EGR1, SULF1, ASPN, TCTN1, PLPP1, SH3GLB2, CCL4, CXCL9, MFAP2, EPCAM, RGS5, GPNMB, CEP70, SCARB2, RTN1, MGP, EPB41L3, CXCL10, SORD, ADCY1,
TUSC3, KCNMA1, CDKN1C, IL7R, HERC5, TMSB15A, GALNT7, NIBAN1, STK39, SEL1L3, HMGN4, ANXA1, FOXF1, DDAH1, CD47, SQOR, FMO2, SLC4A4, TGFA, GUSB, PHKA1, XIST, GM2A, MAGI2, UCHL1,
NEBL, TKTL1, RGS1, MAOB, IL6ST, RGS4, HIP1, PSMB9, HLA-DQB1, TM2D1, MED13L, MXI1, LTBP1, STC1, CLEC2B, GOLM1, ZNF264, TRIL, PROS1, IFT57, PSPH, APLP2, PPT1, CSRP2, TRBC1,
POSTN, IFITM1, PDZK1, NMU, TTC39A, TMEM158, MSN, KDM4B, CKB, CERS6, FBLN1, GALNT12, ACVR1B, ADGRF5, NR1D2, WARS1, S100A4, SVIL

Down-regulated or lower (105):
KRT23, BTBD3, NSG1, POLE2, PNP, SNRPB, PCLAF, NUP62, SH3TC1, HSPA1A, LDLR, RAPGEF2, CDC20, KPNA2, DNAJA1, JAG1, AKR1C2, MCAM, KLK11, S100P, PLK1, TLE1, RASSF2, CALML5, XBP1,
PLCXD1, FASTKD5, TSPAN13, TUBB3, HPGD, N4BP2L2, HSPH1, MTUS1, ERBB2, RRP1B, MELK, SLC5A3, TYMS, ZMYM2, MAFF, ATP1B1, HNRNPD, S100A9, RNPS1, HSPA8, DAAM1, HMOX1, ALCAM, EIF1AY, TIMM9,
CRK, TUBB4B, DDX3Y, RNASE1, CLTC, NFKBIA, AKR1B10, GLDC, CCNA2, KLK6, PCNA, TXLNA, KLK10, GLRX, TBP, CD36, MKI67, TOP2A, NOP56, IGHM, JMJD6, CKS2, DHRS2, USP7, EZH2,
MREG, RDX, KRT81, TGFBR2, HMGCS1, TM4SF1, ADGRG6, KDM5D, LOC100505650, CHORDC1, KLK5, IVNS1ABP, IDI1, SCAND1, CEBPA, S100A7, SOX4, CASP7, STAB1, TUBA4A, MARCKS, CCNB2, DNAJB1, OPN3, KRT10,
LY6D, PPIP5K2, HEATR1, UBE2C, SERPINB2
